CPC014 HEPG2 6H-a2478-10.0
Homo sapiens, Enrichr library LINCS L1000 Chem Pert

Set type: genes differentially expressed after treatment with a drug or compound
Resource: https://clue.io/

Up-regulated or higher (56):
- CLEC16A (C-type lectin domain containing 16A)
- ALDH9A1 (aldehyde dehydrogenase 9 family member A1)
- GREM1 (gremlin 1, DAN family BMP antagonist)
- CHRNA2 (cholinergic receptor nicotinic alpha 2 subunit)
- NR0B1 (nuclear receptor subfamily 0 group B member 1)
- NR0B2 (nuclear receptor subfamily 0 group B member 2)
- CAPZA2 (capping actin protein of muscle Z-line subunit alpha 2)
- AGPAT1 (1-acylglycerol-3-phosphate O-acyltransferase 1)
- SOD2 (superoxide dismutase 2)
- BAX (BCL2 associated X, apoptosis regulator)
- CIB2 (calcium and integrin binding family member 2)
- ARHGAP35 (Rho GTPase activating protein 35)
- COL18A1 (collagen type XVIII alpha 1 chain)
- CNPPD1 (cyclin Pas1/PHO80 domain containing 1)
- BCL6 (BCL6 transcription repressor)
- NPHP4 (nephrocystin 4)
- ITSN1 (intersectin 1)
- VCAM1 (vascular cell adhesion molecule 1)
- DUSP7 (dual specificity phosphatase 7)
- FAM182B (family with sequence similarity 182 member B)
- ANKRA2 (ankyrin repeat family A member 2)
- CDC5L (cell division cycle 5 like)
- NOP14-AS1 (NOP14 antisense RNA 1)
- WHRN (whirlin)
- SYNE2 (spectrin repeat containing nuclear envelope protein 2)
- CEP76 (centrosomal protein 76)
- BNIP3 (BCL2 interacting protein 3)
- TIPARP (TCDD inducible poly(ADP-ribose) polymerase)
- ETAA1 (ETAA1 activator of ATR kinase)
- ASRGL1 (asparaginase and isoaspartyl peptidase 1)
- GHR (growth hormone receptor)
- DIMT1 (DIM1 rRNA methyltransferase and ribosome maturation factor)
- FBXO24 (F-box protein 24)
- C5 (complement C5)
- ADRA1A (adrenoceptor alpha 1A)
- COCH (cochlin)
- CNOT1 (CCR4-NOT transcription complex subunit 1)
- ABCC3 (ATP binding cassette subfamily C member 3)
- ATP5MG (ATP synthase membrane subunit g)
- CCNA2 (cyclin A2)
- ITFG1 (integrin alpha FG-GAP repeat containing 1)
- MIF (macrophage migration inhibitory factor)
- CD8B (CD8 subunit beta)
- CAMSAP1 (calmodulin regulated spectrin associated protein 1)
- SPINK2 (serine peptidase inhibitor Kazal type 2)
- ZNF451 (zinc finger protein 451)
- CCDC92 (coiled-coil domain containing 92)
- PLSCR2 (phospholipid scramblase 2)
- ABI2 (abl interactor 2)
- ULK2 (unc-51 like autophagy activating kinase 2)
- SLC29A1 (solute carrier family 29 member 1 (Augustine blood group))
- BRCA2 (BRCA2 DNA repair associated)
- TCP11L1 (t-complex 11 like 1)
- MTF2 (metal response element binding transcription factor 2)
- PGM1 (phosphoglucomutase 1)
- CCNA1 (cyclin A1)

Down-regulated or lower (49):
- H2BC8 (H2B clustered histone 8)
- CUL9 (cullin 9)
- DSCR4 (Down syndrome critical region 4)
- ATP2B1 (ATPase plasma membrane Ca2+ transporting 1)
- METRN (meteorin, glial cell differentiation regulator)
- PCLAF (PCNA clamp associated factor)
- KIAA0509
- CD7 (CD7 molecule)
- FBN1 (fibrillin 1)
- DNAH6 (dynein axonemal heavy chain 6)
- CACNB1 (calcium voltage-gated channel auxiliary subunit beta 1)
- BEX4 (brain expressed X-linked 4)
- DMAC2L (distal membrane arm assembly component 2 like)
- CD33 (CD33 molecule)
- ATP5MG (ATP synthase membrane subunit g)
- CEP43 (centrosomal protein 43)
- BPHL (biphenyl hydrolase like)
- BAHCC1 (BAH domain and coiled-coil containing 1)
- EIF5A (eukaryotic translation initiation factor 5A)
- DDR2 (discoidin domain receptor tyrosine kinase 2)
- CACNA1I (calcium voltage-gated channel subunit alpha1 I)
- BMP4 (bone morphogenetic protein 4)
- CXCR1 (C-X-C motif chemokine receptor 1)
- CCL5 (C-C motif chemokine ligand 5)
- DPYD (dihydropyrimidine dehydrogenase)
- ARL2BP (ARF like GTPase 2 binding protein)
- RAB15 (RAB15, member RAS oncogene family)
- ADRB3 (adrenoceptor beta 3)
- ACO1 (aconitase 1)
- HCN2 (hyperpolarization activated cyclic nucleotide gated potassium and sodium channel 2)
- GGCX (gamma-glutamyl carboxylase)
- SH3BP5 (SH3 domain binding protein 5)
- CLEC7A (C-type lectin domain containing 7A)
- GABRR2 (gamma-aminobutyric acid type A receptor subunit rho2)
- APEH (acylaminoacyl-peptide hydrolase)
- GFAP (glial fibrillary acidic protein)
- CDC14A (cell division cycle 14A)
- EIF4A1 (eukaryotic translation initiation factor 4A1)
- GNAT1 (G protein subunit alpha transducin 1)
- ATXN3 (ataxin 3)
- ZNF83 (zinc finger protein 83)
- PUM2 (pumilio RNA binding family member 2)
- SPEN (spen family transcriptional repressor)
- MYDGF (myeloid derived growth factor)
- DMTF1 (cyclin D binding myb like transcription factor 1)
- APC2 (APC regulator of Wnt signaling pathway 2)
- FKBP4 (FKBP prolyl isomerase 4)
- ASGR1 (asialoglycoprotein receptor 1)
- ZNF821 (zinc finger protein 821)
